GSE146982 4 V 5 METFORMIN HUMAN
Homo sapiens, Enrichr library RummaGEO DrugPerturbations 2025

Study: GSE146982
Set type: genes differentially expressed after treatment with a drug or compound
Resource: https://rummageo.com/

Up-regulated or higher (1106):
ABCD3, ABCF1, ABLIM3, ABTB2, ACTBL2, ACTL6A, ACTR3, ACTR8, ADAM19, ADAMTS5, ADCY7, ADD1, ADGRE5, ADGRG1, ADH5, ADORA1, ADORA2A, ADPRS, AFAP1L1, AGPAT3, AGRN, AGXT2, AIDA, AIG1, AK4,
AK5, AKT1, ALDH18A1, ALKBH5, AMPD2, AMZ1, ANO10, ANOS1, ANPEP, ANTXR2, ANXA5, ANXA6, AP1S2, AP2M1, AP3S1, APLP2, APOL1, APOL2, ARF4, ARFGAP3, ARHGEF35, ARHGEF37, ARHGEF40, ARHGEF5, ARIH2,
ARL14EPL, ARL4D, ARL6IP1, ARL8B, ARMC1, ARPC2, ARRDC4, ASF1A, ATG5, ATL1, ATP1A4, ATP2C1, ATP6AP2, ATP6V1B2, ATP6V1H, AVEN, B2M, B3GNT4, B3GNT5, B4GALT2, BACE2, BAG6, BCAP29, BCAR1, BCAT1,
BCL10, BCR, BEND6, BID, BIRC2, BMP1, BNIP3, BPNT2, BRD2, BRINP1, BTN3A2, BUB1, BUB1B, BUD13, C11orf68, C1orf52, C1QTNF1, C1QTNF2, C5orf15, C5orf34, C8orf76, C8orf88, CAB39, CACYBP, CALM1,
CALR, CALU, CAMK4, CANT1, CAP1, CAPN15, CAPN2, CAPZA1, CAPZB, CARD10, CARM1, CASK, CASP6, CASP7, CAV1, CAV2, CAVIN3, CBX1, CCDC50, CCHCR1, CCNA1, CCNA2, CCND1, CCNE2, CCNI,
CCNK, CCNYL1, CCRL2, CCZ1B, CD163L1, CD164, CD276, CD40, CD47, CD58, CD59, CD70, CD82, CD83, CD99, CDC20, CDCA4, CDCA7L, CDCP1, CDH11, CDH2, CDH6, CDK11B, CDK14, CDK15,
CDYL, CENPI, CENPW, CEP170B, CEP43, CEPT1, CES2, CFH, CGNL1, CHID1, CHPF2, CHST11, CHST14, CIBAR1, CITED2, CKAP4, CLDN1, CLDN12, CLEC4E, CLIC4, CLSTN1, CMTR1, CNDP2, CNIH3, CNN2,
CNOT11, CNPPD1, CNRIP1, COL6A1, COL6A2, COL8A1, COLGALT1, COMMD8, COPB1, COPB2, COPS4, COX6C, CPNE3, CPOX, CPQ, CRLS1, CRYZ, CSDE1, CSF1, CSF2, CSNK1A1, CTBP2, CTHRC1, CTNNA1, CTNNAL1,
CTNNB1, CTSC, CTSZ, CTTNBP2, CXCL1, CXCL5, CXCL8, CXXC5, CYB561, CYB5R3, CYREN, CYRIB, DACT1, DARS1, DAZAP1, DBN1, DCAF13, DCAF4, DCDC2, DCPH1, DCTN1, DDB1, DDIAS, DDOST, DDX39B,
DECR1, DEGS1, DEK, DEPDC1, DERL1, DERL3, DGCR2, DHCR24, DHX15, DHX34, DHX38, DHX9, DIAPH1, DKK3, DLGAP4, DNAJB11, DNAJB6, DNAJC10, DNAJC5, DNAJC8, DNPEP, DOK1, DONSON, DOP1B, DPP4,
DPP9, DPYSL3, DTNA, DUSP10, DUSP7, ECE1, EDC4, EFEMP2, EHD1, EHD4, EI24, EIF1AX, EIF3H, EIF4G1, EIF5A2, ELAVL1, ELOA, ELOC, ELOVL6, EMC1, ENPEP, ENY2, EPS15L1, EPS8L2, ERAP2,
ERCC2, ERCC6L, EREG, ERFE, ERO1A, ESYT1, ETS1, EVA1A, EXOSC10, EXOSC7, EXT1, EXT2, F3, FAF1, FAM110B, FAM20C, FAM219A, FAXC, FBXL7, FBXO28, FBXO5, FGFRL1, FHL2, FKBP10, FKBP9,
FLCN, FLII, FMNL3, FOSL1, FOXM1, FOXP4, FRMD4A, FRMD5, FSTL1, FUCA2, FUS, FUT4, FXR1, FYTTD1, FZD1, FZD6, FZD7, G0S2, GAK, GALE, GALNT3, GALNT9, GATA6, GATAD2A, GBE1,
GBP1, GCNT1, GCSH, GFUS, GINM1, GINS2, GJB2, GLG1, GLIPR2, GLO1, GLS2, GLTP, GLYR1, GNA12, GNAI2, GNAI3, GNB1, GNB1L, GNG5, GNL1, GNL2, GNPTG, GOLPH3, GORASP2, GPC4,
GPR160, GPR68, GPT2, GRB10, GRINA, GRSF1, GSTM3, GTF2H1, GTPBP2, GTSE1, GUCD1, H2AZ2, HABP4, HAS2, HAS3, HBS1L, HCCS, HDAC1, HDAC2, HDGF, HECTD3, HELZ2, HERC5, HGD, HIGD1A,
HLA-A, HLA-C, HLA-E, HM13, HMGCS1, HMGN1, HMGN2, HMGXB3, HMOX2, HNRNPA2B1, HNRNPC, HNRNPD, HOMER2, HOOK2, HOXA10, HOXA9, HOXC10, HOXD10, HPS4, HS2ST1, HSBP1, HSP90AB1, HSP90B1, HSPA12A, HSPA5,
HSPE1, HSPH1, HYOU1, ICMT, ICOSLG, IER3, IFI44, IFIT1, IFIT3, IFITM3, IFNAR1, IFNGR1, IGFBP3, IGFBP7, IKBKE, IL10RB, IL17RA, IL18R1, IL1RAP, IL6, ILRUN, IMPDH1, INTS1, INTS8, IP6K1,
IPO13, IRAK2, IRF1, IRF8, ISCA2, ISM1, IST1, ISY1-RAB43, ITGA3, ITGA5, ITGB8, ITM2B, IVD, JAM2, JMJD6, JMJD7, JPH1, JPT2, JUN, KANK1, KATNA1, KAZN, KCNC4, KCNIP3, KCNMA1,
KCNS3, KCTD2, KDELR2, KDELR3, KHDRBS3, KIF20A, KIF20B, KIF2C, KIF4A, KIFBP, KIFC1, KLHDC3, KLHL13, KLHL14, KPNA4, KRT15, L1CAM, LAMB3, LAMP1, LAMP2, LAP3, LAPTM4B, LDHA, LDLRAP1, LFNG,
LGALS3, LGALS3BP, LHX1, LIMA1, LIMK1, LIMK2, LIPG, LMAN2L, LMF2, LMNB1, LMNB2, LOXL1, LOXL2, LPCAT1, LPXN, LRIG1, LRPAP1, LRRC41, LRRC61, LYN, LZTR1, MACROH2A1, MAD2L1, MAFF, MAGEA3,
MAGEC2, MAGED2, MAGI1, MAGT1, MANF, MAP1LC3B, MAP3K4, MAP3K5, MAP7D1, MAPK14, MAPKAPK3, MARCHF3, MARK4, MATN2, MBOAT7, MCAM, MCM4, MCMBP, MEAK7, MED17, MED22, MED8, MEF2C, MEOX1, METAP1,
MFSD2A, MGLL, MICALL1, MID2, MLLT1, MMP12, MMP14, MMP2, MOCOS, MOGAT2, MOXD1, MRAS, MRFAP1L1, MRPL1, MRPL13, MRPL39, MRPS10, MRS2, MSANTD3, MSN, MTAP, MTDH, MTERF3, MTFR1, MTFR1L,
MTMR2, MTRF1L, MTRR, MTSS1, MTSS2, MUL1, MXRA7, MYCBP2, MYDGF, MYH13, MYH9, MYL12A, MYL12B, MYO1D, MYOM3, MYORG, NACC1, NADK2, NAGA, NCAM1, NCAPG, NCAPH2, NCK2, NCS1, NCSTN,
NDC80, NDE1, NDN, NDST1, NECAP2, NECTIN1, NEFL, NELFCD, NFE2L1, NFE2L3, NFIX, NFKBIA, NGLY1, NID2, NMRK1, NOG, NOMO3, NPTXR, NRAS, NT5DC2, NT5E, NTN1, NTNG2, NUCB2, NUDCD1,
NUDCD3, NUDT9, NUS1, NUSAP1, NXN, OAF, OAT, OGFRL1, OPTN, OR2A7, ORC3, OSBPL10, OSBPL6, OSTC, OXTR, P2RY2, P3H1, P3H2, P3H3, P4HA1, P4HA2, P4HB, PABPC1, PACSIN2, PAFAH1B2,
PAFAH2, PAICS, PANX1, PAQR3, PARP10, PARP2, PARP8, PARVA, PAX8, PBX3, PCDHGC3, PCMT1, PCSK7, PCSK9, PCYT2, PDAP1, PDCD10, PDCD6, PDGFB, PDGFC, PDHA1, PDIA3, PDIA4, PDIA6, PDLIM1,
PDLIM7, PDPN, PDXDC1, PDZK1IP1, PEA15, PEX19, PEX26, PEX3, PFKFB4, PGAM4, PGK1, PGM1, PGM2, PGM3, PHC2, PHLDB1, PID1, PIEZO1, PIGG, PIGK, PINK1, PIP5K1C, PISD, PITHD1, PITPNA,
PITRM1, PITX2, PKIA, PKNOX1, PLA2G12A, PLA2G15, PLEC, PLEKHM2, PLK1, PLOD1, PLOD2, PLOD3, PLXNA1, PLXNA3, PLXNB2, PMAIP1, PML, PNPLA4, PNRC2, POFUT2, POGLUT3, POLDIP3, POLR1B, POMGNT1, POU5F1,
PPARD, PPIC, PPIH, PPIL4, PPP1R13L, PPP1R14C, PPP1R18, PPP1R8, PPP1R9B, PPP2R3A, PPP2R5D, PPP3CA, PPP4R1, PPP6R2, PPT1, PRIM2, PRKCD, PRMT6, PROSER2, PRPF38A, PRR5L, PSMA6, PSMB2, PSMB8, PSMB9,
PSMD1, PSMD2, PSME2, PTBP1, PTDSS1, PTGER4, PTGFRN, PTHLH, PTN, PTPRE, PTS, PTTG1IP, PXDC1, PXK, PXMP2, PYDC1, QPRT, QRICH1, QSOX1, RAB11FIP5, RAB22A, RAB27A, RAB2A, RAB38, RAB43,
RAB8A, RABGEF1, RAC2, RACGAP1, RAD21, RAI1, RAI14, RALA, RALB, RAP1GDS1, RAPGEF3, RASSF4, RBBP7, RBM15B, RBM22, RCC2, RCHY1, RCN1, REPS1, REXO1, REXO2, RFTN1, RGL2, RGS20, RGS3,
RHBDF2, RHEB, RHEX, RHOA, RHOC, RIC8A, RIOK3, RIPK2, RIPK4, RIPOR1, RMC1, RNASE1, RNF11, RNF128, RNF14, RNF26, RPL30, RPL7, RPN1, RPN2, RPS6KA1, RRAD, RRAS2, RRBP1, RSU1,
RTL8B, RTN4, RUNX2, S100A2, SAMD10, SAPCD2, SAR1A, SAR1B, SBF1, SCARB2, SCOC, SDAD1, SDC2, SDC3, SDC4, SDCBP, SDF4, SDHD, SEC14L2, SEC14L6, SEC22B, SEC24A, SEC24D, SEC61A1, SEMA3F,
SEMA4B, SEMA6A, SEMA6D, SEMA7A, SEPTIN2, SEPTIN7, SERBP1, SERINC2, SERP1, SERPINB8, SERPINB9, SERPINE1, SERPINE2, SERPINH1, SF3A3, SFPQ, SFRP2, SGCE, SH3BGRL3, SH3BP1, SH3BP2, SH3GL1, SH3GLB1, SH3KBP1, SH3PXD2A,
SHANK1, SHC3, SHROOM3, SIN3B, SIRPA, SLC16A1, SLC16A3, SLC17A9, SLC1A4, SLC20A1, SLC22A4, SLC25A13, SLC25A24, SLC25A32, SLC2A1, SLC2A6, SLC35B2, SLC35C1, SLC39A7, SLC39A8, SLC43A2, SLC43A3, SLC6A8, SLC71A1, SLCO2A1,
SLCO3A1, SLCO4A1, SLFN11, SMARCA4, SMARCA5, SMARCB1, SMIM10, SMIM3, SMNDC1, SMPD4, SMTN, SND1, SNTB1, SNX12, SNX3, SNX7, SNX8, SNX9, SOAT2, SOD2, SOD3, SORCS2, SPANXA2, SPATS2L, SPHK1,
SPTAN1, SQLE, SRD5A1, SRSF4, SSBP3, SSR1, ST13, ST3GAL2, ST6GALNAC6, ST8SIA2, STAC, STARD4, STARD8, STAT1, STBD1, STING1, STK10, STK17A, STK24, STK25, STK38, STK40, STT3A, STX7, STXBP6,
SUMF1, SUN2, SURF4, SUSD1, SYK, SYNPO, SYPL1, SYTL3, SZRD1, TAC4, TAF11, TAF12, TAGLN3, TAPBP, TAPBPL, TARS1, TBC1D1, TBC1D2, TBC1D31, TBC1D3I, TBC1D9B, TBL1XR1, TCEA1, TCF19, TCF7,
TCP1, TEF, TEK, TENT4A, TERF1, TFF3, TFPI2, TGFA, TGFB1I1, TGFBI, TGM2, THOC7, TICAM1, TIFA, TLE4, TLN1, TM4SF18, TM9SF2, TMA7, TMED10, TMED2, TMED5, TMED9, TMEM14B, TMEM158,
TMEM163, TMEM165, TMEM184B, TMEM198, TMEM273, TMEM39B, TMEM50B, TMEM51, TMEM70, TMEM92, TMEM98, TNFAIP3, TNFRSF11B, TNFRSF12A, TNFRSF9, TNIP1, TNPO2, TONSL, TOR1B, TPD52, TPD52L2, TPM1, TPM3, TPM4, TPMT,
TPST1, TPST2, TRABD2A, TRAPPC3, TRIM36, TRIM38, TRIM8, TRIOBP, TRPS1, TSC22D2, TSLIG3A, TSPAN13, TSPAN18, TSPAN2, TTK, TTYH3, TUBB, TUBB2A, TUBB6, TUSC1, TUSC3, TWSG1, TXNDC5, TYMS, TYRO3,
U2AF1, UACA, UAP1L1, UBA3, UBA6, UBE2D3, UBE2E3, UBE2F, UBE2L3, UBE2V2, UBE2W, UCN2, UGCG, UGT8, UPF1, UPRT, URGCP, USP1, USP14, USP4, UXS1, UXT, VAPA, VAV2, VDAC1,
VEGFC, VIM, VOPP1, VPS11, VPS26A, VPS52, VRK1, WASF2, WASHC2A, WDR1, WDR76, WEE1, WNT5B, WRNIP1, WSB2, WSCD1, WT1, WTAP, XBP1, XPNPEP1, XXYLT1, YBX1, YEATS2, YIPF5, YWHAB,
YWHAE, YWHAH, YWHAZ, ZBED1, ZBTB10, ZC3H15, ZC3H7B, ZC3HC1, ZC4H2, ZCCHC17, ZDHHC3, ZDHHC7, ZDHHC8, ZFAND3, ZFYVE21, ZMIZ2, ZNF215, ZNF239, ZNF253, ZNF433, ZNF577, ZNF639, ZNF701, ZNF706, ZNF718,
ZNF816, ZNF85, ZNF878, ZNF888, ZNF93, ZYX

Down-regulated or lower (838):
FBLN1, KCNG3, PTGS2, CRTAC1, LONP1, CTIF, RHPN2, C5orf63, LHFPL2, PHYHIPL, TP53I11, FAM133A, SLC27A5, PALLD, EHBP1, URI1, NPTX1, EOMES, DIMT1, MEGF9, JUP, XKRX, TCP11L1, NUAK2, ALDH1A1,
FAM110C, F2RL1, ABCC4, MTUS1, KCNN2, GRIK5, SEMA4G, HTR1D, CPLX2, ATP1B1, TMEM135, EDN1, METAP2, CDPF1, TCIM, PODXL2, NR4A2, PRAG1, RBM23, BCAS3, CMIP, SNORC, C1R, ARHGEF28, LENG9,
HS3ST3B1, PPP1R14A, FOS, HLA-DMB, MFGE8, C1S, ST8SIA4, ZNF558, IL18, TTC28, TMCO6, PM20D1, STAT5B, PDE4D, SERINC5, PRODH2, DTX3, SPATS2, GPRIN3, ARRB2, DDB2, ZNF84, RASSF10, OAS1, NINJ1,
ALPK2, EVPL, COL1A1, MEIS3, NT5DC3, ZBED5, TAGLN, DDX5, SLC2A3, AZIN2, CCPG1, HAP1, TSKU, ARL15, SCD5, ATOSA, SYNE1, SBK3, SRXN1, TSPAN14, GLI2, PDE7B, SLC29A2, ZNF875, EPN2,
SMIM29, KCNH2, FBXO22, PLCXD2, DTNB, DKK1, RHOF, MSI1, EDA2R, HOXB13, ATP2A2, ACSS1, AXIN2, NPRL3, TSPAN7, ABCC2, BCHE, HHIPL2, TMEM156, PIKFYVE, HR, SDK2, KHK, TFAP2A, FAM107B,
RCCD1, RPS27L, ETAA1, TWIST1, ZG16B, LGR4, OPRL1, MLPH, SLC44A3, ZP3, EXOC6, PSAT1, GATA4, SMAD2, BMP7, CNTN1, RSPO3, TBX18, THBS3, CASTOR2, LAMA5, H1-0, HLF, PERP, FGFR1,
SLC23A1, CPNE7, SLC7A5, ABCG1, CENPV, MUC5AC, CHGA, TTLL6, RAP1GAP, COX6B2, DMBX1, SRCIN1, HORMAD1, SCPEP1, D2HGDH, WDR17, DCLK2, SELENBP1, DBNDD1, SLC26A11, COQ10A, ACAA2, MEST, NKX2-8, FOXD3,
NR5A2, HSD17B4, MDM2, KRT81, HSPA2, SAMD11, TPM2, ATP6V0E2, PFKFB3, RPS6KB1, AKR1C1, KCNC3, C5, ST6GAL1, KIF3C, TIMELESS, DNM1, ADAM23, ARB2A, IQGAP2, PLIN4, LPCAT4, FUOM, SLC30A5, TNS2,
CYB5A, GNAI1, SYTL1, MPP2, PLCH1, CADPS2, CEACAM19, FUZ, ABCC1, PCED1B, SLC3A2, AP1G2, ETF1, PLCXD1, C20orf96, PAX7, CYP3A5, DOCK5, AKR1C2, TP53I3, EBF4, ATP2A3, ABCA5, GRAMD1A, PPM1H,
ADGRL1, KANSL1, BTG2, FBXL16, PTGR1, LRRC28, ADD2, APH1B, NME4, CERS4, RSAD1, IL6R, ACCS, RXFP4, LRRK2, EID2, ZNF280D, GPR37, LLGL2, KIAA0319, RALGPS1, HSD17B14, PADI2, ULK1, SREBF1,
MYH14, STK32B, HMX1, RHOB, GJA1, F2R, SRC, FOXE1, MAML3, HCN2, CCDC184, SLC7A2, TRIM32, ZSWIM6, COL4A6, TMEM59L, CYP4F11, CA8, ODAD1, SLIT3, NRXN3, NTRK3, POU4F1, PROSER3, SIGIRR,
PLEKHG2, CYP2S1, LDB2, PDE4A, NRCAM, C2orf72, ZNRF3, PAQR5, SGSM1, PCDHAC2, FBN2, SMAD6, BATF3, ABCB1, PXYLP1, TRIM7, THSD4, WDR41, FCGBP, PIR, S100A3, SIAE, SGCD, DUSP4, PTPN6,
GPATCH1, B3GNT3, CYP4F3, HMGCLL1, PPP1R16B, KSR2, INA, ZNF711, FCGRT, ATP6V0A1, ASPDH, AHRR, ZNF219, NAP1L3, CNTNAP3, UGDH, ALDH3A2, EDN2, BCKDHA, CAMSAP3, ACLY, B4GALT4, EZH1, AKR1B10, DLL1,
ARNT2, MACROH2A2, HEYL, PXMP4, BTK, PLEKHA7, ANXA4, FIGNL2, NPAS2, MST1R, ST6GAL2, ALX1, RUNX3, RASGRP2, WNK2, LIMCH1, SLC22A23, KIF26A, ZFP36, EPHB4, ARHGAP12, ZYG11A, NFATC2, ZNF853, LMTK3,
PKDCC, PCDH9, PRX, FTL, TENT2, PREPL, HES2, FMN2, ZMYM2, ZBED3, KCNF1, ALDH2, SOX21, METAP1, GPRIN2, CFAP144, ASIC3, BCAM, LACTB2, TEAD2, PPFIBP2, CCDC33, SESN3, FLT4, ADGRB1,
JAG2, WNT3, CACNA1H, LAMB1, PRXL2A, FZD2, TNS4, COL4A5, PKP2, EIF4B, SLC48A1, CNKSR2, NR0B1, ASPNAT, SUPT5H, ADAMTS10, FBXO17, CITED4, OBSCN, INSYN2A, GPRC5A, PLPP2, ABCA3, CYP4F12, EXOSC5,
FUT2, C19orf81, AKT2, SLC27A6, ATAT1, NQO1, DIPK1B, NPIPB4, KCTD15, PCSK1N, ANKRD18A, RNF150, UBA2, VWA7, FBXL20, AGR2, SPTBN4, ALDH3B1, TBC1D8, AADAC, CA12, HTATIP2, TMEM120B, ALDH3A1, HAND2,
GNPDA1, PLEKHG3, TKT, IRAK4, NEBL, WDR49, CACNA1D, F2RL2, ANK1, FAT3, RBP4, GRAPL, LRRC26, GSTP1, RIBC2, BLVRB, MOGAT3, CHORDC1, FAM24B, FZD9, GABRB3, EPHA10, C6orf141, HS6ST1, TKFC,
NLRP2, ZNF385A, FBXO21, AK3, IGF1R, RADIL, HKDC1, RCOR2, SLC13A4, PYGO1, LONRF2, TUBGCP2, MYRF, CACNG6, ATF3, AVPR1A, MDGA1, SPTB, PROCR, NALF2, EEIG1, SOCS3, MSI2, VAX1, IGF2BP1,
PDLIM5, PLA2G4A, CYP26B1, KMT2B, ZNF567, TPPP, EPHX2, SHC1, MGAT5B, PDGFD, ANKRA2, AKR1C3, LRRN2, TMEM37, DSTN, TOX2, HEXIM1, GSPT2, VCAN, TSPAN6, GPR20, ETV4, PON3, GLI1, APLP1,
ANXA8L1, ERBB4, ACVR1B, CCDC125, ZIC2, IGSF11, TSPYL5, DYRK1B, NEDD9, CNTRL, CLDN2, SYT3, SOCS2, RAB3D, SLC22A3, VSIG10L, GLIPR1L1, PRSS23, DNAJC6, NAT14, C1orf115, STAT4, CEBPG, SARS2, RPS6KA6,
CHFR, S100A4, PAPPA, RAB10, TGFBR3, ANXA1, FGFBP3, CEBPZOS, SLCO1B3, ARSG, CBR4, EYA4, LGALS9C, SPATA20, CMC4, SDCCAG8, GSR, PTGES, HHEX, LOXL4, KAZALD1, TUBB4A, TWIST2, SLC16A4, LHX2,
EPHA7, TMOD3, PROS1, KRT7, MAFG, HNF1A, ABCB6, RARB, CPNE1, MPG, SFRP1, PTEN, MTG1, FCHO1, TXNRD1, SGCA, ITGB4, IGSF1, NCOA7, GGT1, FOXF2, TSC22D1, GRIN2C, PDE9A, SLC1A5,
RNF144A, UBL4A, WDR72, PCSK6, NBEAL2, THRA, LETMD1, SLC7A11, PLD3, PCDHGB4, COL5A2, MGMT, SCNN1A, PCDHA12, MAFK, ZNF469, HID1, PPP2R2C, VAX2, HAPLN2, REEP6, DUSP12, CELSR3, GAA, RPL39L,
CLIP3, TRPM4, STOM, ADA, KCNG1, NKX2-4, PRDM13, B4GALNT1, TRAPPC13, PPL, PLCH2, UPK3B, NR2F1, ZNF229, DACT2, CHD6, EVA1C, SLC6A17, CYBRD1, KCTD1, COL26A1, EPB41L1, AREG, DPYSL5, ZNF133,
DAZAP2, MEF2D, MAP7, COCH, PDE3A, GLRX, SOX12, QPCT, KRT18, ENTREP2, LINGO1, CADM4, MGST1, TCN2, CSGALNACT1, CENPH, ECH1, CMTM8, GCLC, CLU, CACNG7, NAP1L2, COQ8A, CNTNAP3B, SLC16A5,
LKAAEAR1, ST3GAL5, PDGFRL, STRA6, CYFIP2, DUSP6, ENO3, PTPRS, RETSAT, ADCY1, CDKL2, GRAMD1B, ASIC1, NPAS1, MNX1, MVB12B, CHCHD10, TESC, FGL1, MORC4, TAFA5, ASTN2, MTARC1, HNRNPLL, MAPT,
IGFBP1, R3HDM2, SLC27A2, P2RY1, DIS3L, ETNK1, GIT1, PCDHAC1, INSR, NABP1, AVPI1, CACNG4, ADRA2C, KLF5, LIPH, FLVCR1, COQ8B, CGREF1, NALF1, SYNE2, DNAJC22, EMB, RBM20, MTMR1, RNF44,
EDAR, LGSN, MLLT11, CHRNA4, ZNF513, GALNT12, COL20A1, CPT1A, SEMA6B, PDK4, KSR1, BTBD3, POLR1D, SLC45A4, HPGD, PALM, SYT15B, ABCG2, RAB36, CCND3, LOC102724428, GGT5, S1PR5, TSPEAR, NTN4,
CCDC97, EN2, IRX2, ANKRD30A, ZNF280A, MAP2K6, NOP53, DMAC2, FST, RAB39A, AP3B1, GLDC, TTC32, IGFBPL1, EPHB6, EGR1, HSD17B8, TP53TG3F, FDXR, OSGIN1, PRAME, VASH1, AFAP1L2, MFSD2B, HRK,
KCNQ2, DSPP, TNS3, HMGA1, NUP210, ENTPD8, SLC40A1, LIMD1, PADI3, TRERF1, GALC, PREX1, KCNK2, TBX3, LRP3, ADAMTSL4, PHGDH, MAST4, GRIN2D, PDZD4, PDE4B, ZNF181, TMEM151A, ZNF581, SCN8A,
ARHGEF25, ARFGEF3, KYNU, CASKIN1, IGFBP4, MSL3B, SEMA3E, MC1R, SLC45A1, SLFNL1, CHRFAM7A, COL5A1, NINL, ATRNL1, KLHL42, MAP3K12, PRR12, SLX4IP, C1orf56, BMPR1B, GPR27, PTCH1, RAPGEF5, ST6GALNAC3, FBL,
BMERB1, BIRC7, CIC, ACTMAP, VPS35L, GABRA5, POPDC3, TRIM16, CD9, GALNT15, HOXC13, CTSH, GYG2, SLCO1B1, HRH2, CD302, NXPH3, ZFP14, IKBKB, RNF43, CD55, MTARC2, APOC1, DPY19L3, PRR15,
LIN28B, REXO2, RPP25, UGT1A7, GOLGA1, DNAJC12, LRFN4, SLC47A1, PALMD, CORO2A, KIRREL2, POF1B, RAB26
